# CPC012 MCF7 24H-vorinostat-10.0

Organism: Homo sapiens
Source: Enrichr library LINCS L1000 Chem Pert
Set type: genes differentially expressed after treatment with a drug or compound
Resource: https://clue.io/

Up-regulated or higher (217):
ABCA5, ABCB6, ABCC3, ABCC6, ABR, ACAT2, ACOX3, ADAM17, ADAM22, ADAM23, ADCYAP1, AKAP9, AKR1C2, AKR1C3, ALAS1, ALDH7A1, ANGPTL2, ANKMY1, ANP32A, ANXA2P2, AOX1, APBB2, APIP, APOE, APOOL,
ARHGAP12, ARHGAP19, ARHGAP22, ARHGAP28, ARHGDIA, ARID1A, ARMH3, ATP6AP2, ATP6V0A1, ATP6V0A2, ATP6V0E1, AURKA, B3GALT4, B4GALT3, BAIAP3, BAP1, BAX, BDH2, BEST2, BHMT2, BRMS1, C1QA, C1QB, CA12, CA5BP1,
CACNA1D, CACNA1F, CALU, CAMK2B, CAPN1, CCDC144A, CCNA1, CCNA2, CCND2, CCR9, CD3E, CD44, CDKN2A, CEP68, CERS4, CFH, CHD5, CHERP, CHIT1, CHRNA2, CIB2, CLASP2, CLDN18, CLEC4A, CLU,
CMPK1, COL1A1, COPS7B, COPS8, COPZ1, CPNE3, CPNE6, CREM, CRH, CRISP1, CRYGB, CRYGC, CTSS, CXCR6, CYP39A1, DCTD, DDX52, DGCR8, DHRS12, DKK3, DNMT3L, DPH5, DPM2, DPT, DR1,
DSG2, DST, DTL, DUSP22, EDEM3, EI24, ELP4, EN2, ENSA, EPHA3, ETV2, FAS, FBL, FBXO24, FOXO4, FRS2, FSHB, FSHR, FYN, GADD45A, GALR2, GDF10, GHR, GK, GLI2,
GNAI2, GNAI3, GOLGA1, GP9, GRK6, GSC2, GSTM1, GTF2E2, GTF2H3, GUCY1B1, GUCY1B2, H2AX, HAB1, HBS1L, HLA-F-AS1, HMGXB4, HTR3A, IFT122, KATNA1, KCNF1, KDM6A, KRAS, LAMA3, LEPR, LHCGR,
LIG3, LIMCH1, LMX1B, MACROH2A1, MAP2K2, MBNL2, MEIS3P1, MELK, MIA2, MPC2, MTF2, MTMR7, NAXD, NBR1, NCR3, NEU2, NFIB, NOTCH1, NOX4, NPAS2, OGFRL1, P2RX5, PACSIN3, PDE3B, PID1,
PIN1P1, PKP3, PLS1, PNP, PPIG, PPP1R3D, PPP6R1, PTGES, PTK2B, PTPN12, PTPRC, PTPRF, RAB3GAP2, RASA1, RIPOR1, RMC1, SLC17A7, SLCO5A1, SMC1A, SNX6, SPP1, SRCAP, TAF7L, TANK, TCP10L3,
TCP11L1, TDRD3, TEDC2, TIMP2, TLR5, TRIM2, VCAM1, VWA7, WWC2, XK, ZC3H7B, ZNF287, ZNF586, ZWILCH, ZWINT, ZXDB, ZXDC

Down-regulated or lower (180):
LYRM1, FBRS, DPP6, ARHGAP35, ACTB, ELK4, USP14, GCNT1, ATP2A3, EED, DNAAF2, DAXX, ATXN3, FPGT, AMD1, ARHGEF12, CD44, CBX3, ZPBP, ZNF839, ZNRF4, DDX18, FBXO11, MYO1F, CD47,
NRIP3, EFCAB14, NPAS2, ARL6IP4, BMP5, AASDHPPT, EIF1, ADAM5, ALX3, EPO, LRCH1, ARID4B, DEGS1, TIMM17B, SLF2, ZNF84, FERMT2, TRAPPC6A, GUCY1A2, EBP, DIPK2B, BAD, PHGDH, CROCC, EVX1,
ADGRE3, TSPAN3, DNAH17, B3GALT1, NRP1, ALDOC, TOP2A, ZSCAN16, MYL9, POLR1HASP, CLCA1, ARHGAP25, HLA-DRA, ADGRB1, JMJD6, ASMT, ATP6V1D, FOXM1, AARSD1, DCAKD, UBE3C, CD244, SUPV3L1, DMP1, AGK,
SLC25A46, GLOD4, GGCX, ADRB3, AKAP9, CYP4A11, GAS2, STAT5B, DSCC1, CAPZB, MOG, CD24, DUSP3, CES3, ANKHD1, DSP, SMNDC1, RFX5, ASGR1, DNAJC4, POP4, DIMT1, CD84, ADCY2, PRDX6,
ADD3, HLA-DMA, ASB8, FBLN2, COA1, EPS8L3, ASGR2, CRYZ, CDC14A, SOX11, EML3, ZC2HC1C, ZMYM2, TAF6, EIF2AK1, ZNHIT1, CHD3, FGFR2, GPR161, BTN3A1, BLK, DNASE1L1, DCAF8, PIK3C2B, ZNF93,
PCM1, GUCA2B, CACNG2, ZRSR2, CCHCR1, CLINT1, CENPC, BLCAP, ZP2, CDHR5, ZSCAN12, CTTN, ATP2C1, ATP9A, CRIPT, ELMO1, JPT2, CTRL, GPR25, ASXL2, CDKL5, BCL6, HEG1, DCAF11, URI1,
HFE, GABRR2, CCDC93, TOX4, PLSCR4, GRB10, AP1M2, BSPRY, ASPN, TMCO1, ZYX, TCERG1, GFI1B, SHB, BAHD1, GNPAT, NALF2, MNAT1, CD4, ZZEF1, YRDC, CTNND1, HUWE1, APAF1, FRZB,
PUM2, CD3G, CNN3, ACTR2, ACTR5
